Organism: Homo sapiens
Source: Harmonizome dataset CMAP Signatures of Differentially Expressed Genes for Small Molecules
Set type: small molecule perturbation
Association: gene-small molecule associations by differential expression of gene following small molecule perturbation
Measurement: gene expression by microarray

Increased expression (99):
- IL13RA1 (interleukin 13 receptor subunit alpha 1)
- NKIRAS2 (NFKB inhibitor interacting Ras like 2)
- ERCC2 (ERCC excision repair 2, TFIIH core complex helicase subunit)
- VDR (vitamin D receptor)
- CYB561 (cytochrome b561)
- SHMT1 (serine hydroxymethyltransferase 1)
- R3HDM4 (R3H domain containing 4)
- SIRT6 (sirtuin 6)
- PKP2 (plakophilin 2)
- CD24 (CD24 molecule)
- PABPN1 (poly(A) binding protein nuclear 1)
- ZMAT5 (zinc finger matrin-type 5)
- FGF5 (fibroblast growth factor 5)
- PPFIA1 (PPFI scaffold protein A1)
- GALK2 (galactokinase 2)
- PARVA (parvin alpha)
- LPCAT4 (lysophosphatidylcholine acyltransferase 4)
- MYL4 (myosin light chain 4)
- SOX13 (SRY-box transcription factor 13)
- ATF6B (activating transcription factor 6 beta)
- KIFC1 (kinesin family member C1)
- BLVRA (biliverdin reductase A)
- ZNF354A (zinc finger protein 354A)
- HUS1 (HUS1 checkpoint clamp component)
- GEMIN4 (gem nuclear organelle associated protein 4)
- CHML (CHM like Rab escort protein)
- EFNA1 (ephrin A1)
- DTNA (dystrobrevin alpha)
- PEX5 (peroxisomal biogenesis factor 5)
- CTC1 (CST telomere replication complex component 1)
- GIT2 (GIT ArfGAP 2)
- ZBTB25 (zinc finger and BTB domain containing 25)
- RAB14 (RAB14, member RAS oncogene family)
- CALML4 (calmodulin like 4)
- SREBF1 (sterol regulatory element binding transcription factor 1)
- ATXN7L3B (ataxin 7 like 3B)
- NAV2 (neuron navigator 2)
- APOC1 (apolipoprotein C1)
- PHKG2 (phosphorylase kinase catalytic subunit gamma 2)
- ITM2C (integral membrane protein 2C)
- SREBF2 (sterol regulatory element binding transcription factor 2)
- APLP2 (amyloid beta precursor like protein 2)
- CRY2 (cryptochrome circadian regulator 2)
- ZSCAN26 (zinc finger and SCAN domain containing 26)
- VAC14 (VAC14 component of PIKFYVE complex)
- MECP2 (methyl-CpG binding protein 2)
- TFPI (tissue factor pathway inhibitor)
- TGFBRAP1 (transforming growth factor beta receptor associated protein 1)
- CSNK1D (casein kinase 1 delta)
- SCD (stearoyl-CoA desaturase)
- WRAP53 (WD repeat containing antisense to TP53)
- COPS7B (COP9 signalosome subunit 7B)
- CAPRIN1 (cell cycle associated protein 1)
- KLHL23 (kelch like family member 23)
- TRAPPC14 (trafficking protein particle complex subunit 14)
- LMF1 (lipase maturation factor 1)
- SRSF7 (serine and arginine rich splicing factor 7)
- E2F5 (E2F transcription factor 5)
- RNF167 (ring finger protein 167)
- OSGEPL1 (O-sialoglycoprotein endopeptidase like 1)
- GALR3 (galanin receptor 3)
- RAB11B (RAB11B, member RAS oncogene family)
- PTGDS (prostaglandin D2 synthase)
- BCL9 (BCL9 transcription coactivator)
- CHST3 (carbohydrate sulfotransferase 3)
- NCOA3 (nuclear receptor coactivator 3)
- RASGRP2 (RAS guanyl releasing protein 2)
- TOR4A (torsin family 4 member A)
- CIZ1 (CDKN1A interacting zinc finger protein 1)
- ARHGEF12 (Rho guanine nucleotide exchange factor 12)
- ANKRD40 (ankyrin repeat domain 40)
- FASTKD4 (FASTK mitochondrial RNA regulator 4)
- CDC42EP1 (CDC42 effector protein 1)
- HDAC5 (histone deacetylase 5)
- MICALL1 (MICAL like 1)
- IDO1 (indoleamine 2,3-dioxygenase 1)
- WNT7A (Wnt family member 7A)
- PLXND1 (plexin D1)
- WDR19 (WD repeat domain 19)
- ATM (ATM serine/threonine kinase)
- PLSCR3 (phospholipid scramblase 3)
- HIVEP3 (HIVEP zinc finger 3)
- KRIT1 (KRIT1 ankyrin repeat containing)
- ADORA1 (adenosine A1 receptor)
- TAF12 (TATA-box binding protein associated factor 12)
- AVPR1B (arginine vasopressin receptor 1B)
- RUSC2 (RUN and SH3 domain containing 2)
- GSN (gelsolin)
- ITFG1 (integrin alpha FG-GAP repeat containing 1)
- PEX10 (peroxisomal biogenesis factor 10)
- FUBP1 (far upstream element binding protein 1)
- DLEU2 (deleted in lymphocytic leukemia 2)
- ADCY3 (adenylate cyclase 3)
- ZNF821 (zinc finger protein 821)
- TSR1 (TSR1 ribosome maturation factor)
- SUGP1 (SURP and G-patch domain containing 1)
- STK16 (serine/threonine kinase 16)
- HEY1 (hes related family bHLH transcription factor with YRPW motif 1)
- PIGZ (phosphatidylinositol glycan anchor biosynthesis class Z (Gwada blood group))

Decreased expression (100):
MECR, ZCCHC10, IFNA17, USB1, VPS39, HSD17B11, HIVEP1, PIM1, SCMH1, PHACTR4, ARHGEF1, KIF20B, NMNAT2, SKIC2, STRN4, KLHL21, FURIN, CCNP, BEX1, JMJD4, ANXA2P3, CCND3, THEM6, TRIM45, WDR13,
TSPAN32, GRM6, AMFR, ISCU, DAPP1, TPCN1, ESM1, FAM114A2, CTAGE9, HERC2, RPL23AP32, URGCP, PLEKHA1, SPAG1, SELP, TOLLIP, BAHD1, AP1B1, ATP8B1, SFXN1, GNB1L, ADAM15, MRPS34, FBXW12, ZBTB11,
SLC27A5, RAB17, HAGH, DDX31, PELP1, ARGLU1, HSPA4L, PLEKHO2, TUT7, PAGR1, MRPL28, FBXW4, RRP1, IRF9, TMED3, SLC43A1, NCBP3, FOXA1, PSME3IP1, FZD4, EEIG1, PHGDH, GPX2, KLC2, TAP1,
TMEM260, FANCC, CIDEC, PCNX4, C6orf47, CFAP74, CLDN14, ABT1, SLC35C1, CYP27A1, GPRC5D, ERMP1, SH3GL1, NT5E, H2AC14, CD53, NSUN3, CEP170B, ZNF175, GATA6, PWP2, KIF13B, PLEKHM2, EXTL2, TIPARP

Gene list: hesperetin-1947
